# GSE167886_3_v_0_chd7_mouse

Organism: Mus musculus (genes given as human orthologs)
Source: Harmonizome dataset RummaGEO Gene Perturbation Signatures
Set type: gene perturbation
Association: gene-gene perturbation associations by differential expression of genes across RNA-seq samples from NCBI GEO
Measurement: gene expression by RNA-seq

adipo strain c57bl/6 bone marrow mesenchymal stem cells age 4 weeks old induction wt vs osteo strain c57bl/6 bone marrow mesenchymal stem cells age 4 weeks old induction chd7 ko (RummaGEO, )

Increased expression (89):
- ACACA (acetyl-CoA carboxylase alpha)
- ADAMTS12 (ADAM metallopeptidase with thrombospondin type 1 motif 12)
- ADGRL4 (adhesion G protein-coupled receptor L4)
- AJUBA (ajuba LIM protein)
- ALDOC (aldolase, fructose-bisphosphate C)
- ALOX5 (arachidonate 5-lipoxygenase)
- ANO1 (anoctamin 1)
- APCDD1 (APC down-regulated 1)
- AQP1 (aquaporin 1 (Colton blood group))
- B3GNT5 (UDP-GlcNAc:betaGal beta-1,3-N-acetylglucosaminyltransferase 5)
- BGN (biglycan)
- BMP5 (bone morphogenetic protein 5)
- CD22 (CD22 molecule)
- CDH5 (cadherin 5)
- CELA1 (chymotrypsin like elastase 1)
- CHST2 (carbohydrate sulfotransferase 2)
- COL15A1 (collagen type XV alpha 1 chain)
- COL16A1 (collagen type XVI alpha 1 chain)
- CYTH3 (cytohesin 3)
- DDHD1 (DDHD domain containing 1)
- DHCR24 (24-dehydrocholesterol reductase)
- DUSP6 (dual specificity phosphatase 6)
- ECM1 (extracellular matrix protein 1)
- EMCN (endomucin)
- EPS15 (epidermal growth factor receptor pathway substrate 15)
- ERFE (erythroferrone)
- ETHE1 (ETHE1 persulfide dioxygenase)
- FADS2 (fatty acid desaturase 2)
- FBLN2 (fibulin 2)
- FOSB (FosB proto-oncogene, AP-1 transcription factor subunit)
- GALNT18 (polypeptide N-acetylgalactosaminyltransferase 18)
- GM2A (ganglioside GM2 activator)
- GNG11 (G protein subunit gamma 11)
- GOLM1 (golgi membrane protein 1)
- GPR176 (G protein-coupled receptor 176)
- HEATR9 (HEAT repeat containing 9)
- HTR2B (5-hydroxytryptamine receptor 2B)
- IBSP (integrin binding sialoprotein)
- IER2 (immediate early response 2)
- IL17RA (interleukin 17 receptor A)
- ITGA2 (integrin subunit alpha 2)
- JAM2 (junctional adhesion molecule 2)
- KLHL30 (kelch like family member 30)
- LGALSL (galectin like)
- MAP2 (microtubule associated protein 2)
- MCFD2 (multiple coagulation factor deficiency 2, ER cargo receptor complex subunit)
- MED12L (mediator complex subunit 12L)
- MEGF10 (multiple EGF like domains 10)
- MOXD1 (monooxygenase DBH like 1)
- MR1 (major histocompatibility complex, class I-related)
- MUC5AC (mucin 5AC, oligomeric mucus/gel-forming)
- MYOC (myocilin)
- NCAM1 (neural cell adhesion molecule 1)
- NDFIP1 (Nedd4 family interacting protein 1)
- NOX4 (NADPH oxidase 4)
- NPHS2 (NPHS2 stomatin family member, podocin)
- OCIAD2 (OCIA domain containing 2)
- OPHN1 (oligophrenin 1)
- PIEZO2 (piezo type mechanosensitive ion channel component 2)
- PLVAP (plasmalemma vesicle associated protein)
- PMEPA1 (prostate transmembrane protein, androgen induced 1)
- POMK (protein O-mannose kinase)
- PRNP (prion protein (Kanno blood group))
- PTGFRN (prostaglandin F2 receptor inhibitor)
- PTPRB (protein tyrosine phosphatase receptor type B)
- PUS7 (pseudouridine synthase 7)
- RAB38 (RAB38, member RAS oncogene family)
- SELENOF (selenoprotein F)
- SERTAD4 (SERTA domain containing 4)
- SIGMAR1 (sigma receptor chaperone 1)
- SLC15A2 (solute carrier family 15 member 2)
- SLC16A9 (solute carrier family 16 member 9)
- SLC36A2 (solute carrier family 36 member 2)
- SLC45A4 (solute carrier family 45 member 4)
- SPP1 (secreted phosphoprotein 1)
- STMN2 (stathmin 2)
- THBD (thrombomodulin)
- THBS1 (thrombospondin 1)
- TLE3 (TLE family member 3, transcriptional corepressor)
- TM4SF1 (transmembrane 4 L six family member 1)
- TNFSF18 (TNF superfamily member 18)
- TOM1L2 (target of myb1 like 2 membrane trafficking protein)
- TRPV4 (transient receptor potential cation channel subfamily V member 4)
- TTC39B (tetratricopeptide repeat domain 39B)
- VPS33A (VPS33A core subunit of CORVET and HOPS complexes)
- VSIG4 (V-set and immunoglobulin domain containing 4)
- WHRN (whirlin)
- XIRP2 (xin actin binding repeat containing 2)
- ZFP36 (ZFP36 zinc finger CCCH-type)

Decreased expression (60):
- ASPG (asparaginase)
- ATOH8 (atonal bHLH transcription factor 8)
- ATP2B3 (ATPase plasma membrane Ca2+ transporting 3)
- C17orf67 (chromosome 17 open reading frame 67)
- CELF2 (CUGBP Elav-like family member 2)
- COL12A1 (collagen type XII alpha 1 chain)
- COL24A1 (collagen type XXIV alpha 1 chain)
- CXCL13 (C-X-C motif chemokine ligand 13)
- DDR1 (discoidin domain receptor tyrosine kinase 1)
- EEF1A1 (eukaryotic translation elongation factor 1 alpha 1)
- EHD3 (EH domain containing 3)
- ELMO1 (engulfment and cell motility 1)
- EPB41 (erythrocyte membrane protein band 4.1)
- EPS8L1 (EPS8 signaling adaptor L1)
- FBXO39 (F-box protein 39)
- FUBP1 (far upstream element binding protein 1)
- GABRQ (gamma-aminobutyric acid type A receptor subunit theta)
- GSTT1 (glutathione S-transferase theta 1)
- GUCA1A (guanylate cyclase activator 1A)
- HIPK2 (homeodomain interacting protein kinase 2)
- HNRNPM (heterogeneous nuclear ribonucleoprotein M)
- HSPA9 (heat shock protein family A (Hsp70) member 9)
- ID2 (inhibitor of DNA binding 2)
- ID3 (inhibitor of DNA binding 3)
- IGFBP2 (insulin like growth factor binding protein 2)
- ITGB7 (integrin subunit beta 7)
- KATNA1 (katanin catalytic subunit A1)
- KCND1 (potassium voltage-gated channel subfamily D member 1)
- KCNN4 (potassium calcium-activated channel subfamily N member 4)
- KHDRBS1 (KH RNA binding domain containing, signal transduction associated 1)
- MCC (MCC regulator of Wnt signaling pathway)
- NDUFAF3 (NADH:ubiquinone oxidoreductase complex assembly factor 3)
- NDUFS5 (NADH:ubiquinone oxidoreductase subunit S5)
- NECAB1 (N-terminal EF-hand calcium binding protein 1)
- NLE1 (notchless homolog 1)
- NPY (neuropeptide Y)
- PLEKHO2 (pleckstrin homology domain containing O2)
- POSTN (periostin)
- PPAN (peter pan homolog)
- PSD4 (pleckstrin and Sec7 domain containing 4)
- RBM3 (RNA binding motif protein 3)
- RPL11 (ribosomal protein L11)
- RUNX1T1 (RUNX1 partner transcriptional co-repressor 1)
- SBSN (suprabasin)
- SERINC5 (serine incorporator 5)
- SH2D3C (SH2 domain containing 3C)
- SH3BP5L (SH3 binding domain protein 5 like)
- SLC52A2 (solute carrier family 52 member 2)
- SMAD6 (SMAD family member 6)
- SNRPA1 (small nuclear ribonucleoprotein polypeptide A')
- ST3GAL5 (ST3 beta-galactoside alpha-2,3-sialyltransferase 5)
- TERB1 (telomere repeat binding bouquet formation protein 1)
- TNN (tenascin N)
- TOP1 (DNA topoisomerase I)
- TRIM50 (tripartite motif containing 50)
- TUBB2A (tubulin beta 2A class IIa)
- UPF1 (UPF1 RNA helicase and ATPase)
- WDFY1 (WD repeat and FYVE domain containing 1)
- WNT4 (Wnt family member 4)
- ZNF438 (zinc finger protein 438)

Study: GSE167886
Link: https://rummageo.com/term-search?q=GSE167886
